CPC001 HA1E 24H-dpn-10.0
Homo sapiens, Enrichr library LINCS L1000 Chem Pert

Set type: genes differentially expressed after treatment with a drug or compound
Resource: https://clue.io/

Up-regulated or higher (47):
NQO2, AMPH, ARHGEF3, TEX10, PTMA, ETF1, SULT1E1, FOXM1, FGFR3, DTNA, HAVCR1, ATP6V0E1, MACROH2A1, IL16, ATXN2L, IMPG1, SPIDR, IGHM, PRAF2, SPICE1, PREPL, CPA1, CDH3, APOBEC3A, HUNK,
INO80B, FBXO9, NR4A2, OR10J1, CALU, ITGA4, PSG3, UCP3, KPNA6, TFPI, HUS1, DPF2, MCTP1, CYP3A43, AKAP9, ADAR, PDZK1, ITGB1BP1, AIF1, AHCYL2, MLEC, CPA2

Down-regulated or lower (18):
ETHE1 INPP1 NTRK2 ANO10 CDH4 CCNC DZIP1 SOX11 SZRD1 AKR1C1 GP2 AFM ZBTB35 ARHGAP35 ADM CHRD GPX2 CHML
